# Rhes Striatal Sumoylation Sumo-Dependent GSE150990 1

Organism: Mus musculus
Source: Enrichr library RNAseq Automatic GEO Signatures Mouse
Set type: genes differentially expressed between conditions of a GEO RNA-seq study

Up-regulated or higher (250):
Pim3, Zcchc12, Rpl24, Tafa5, Ecel1, Pigc, Vtn, Rnaset2b, Mbp, Ctsf, Pnck, Map2k1, Iqcm, Ctss, Ppp1r1b, Pde8a, Rgs2, Egr4, Gprc5b, Efnb3, Rps5, Surf1, Vkorc1, Id3, Crabp1,
Gstp1, Pygb, Rps19, Pou3f1, Rpl23, Tbc1d16, Mettl9, Spata2l, Sh3gl3, Rpl30, Kcnj4, Clec12a, Gm7536, Uba52rt, Tiparp, Caly, Adipor2, Nfkbia, Cbr3, Gm15459, Sgk1, Abcb1a, Snx5, Rps27, Rpl37a,
Ppp1r2, S100a16, Sowaha, Gpr101, Pdyn, Akt1, Rpl26, Kctd17, Rpl22, Slc5a6, Blvrb, Spry2, Sh3glb2, Rpl14, Gm15725, Chmp7, Spata13, St6galnac3, Rgs10, Kcnj2, Tprg1l, Nbdy, Bex3, Gja1, Gstm5,
Ddn, Cyb5r3, Kctd8, Peli1, Fbxl16, Rps23-ps1, Itm2c, Clk1, Mbd2, Pfdn1, Igsf1, Selenow, Cntln, Itpka, Zfp622, Tmem231, Crkl, Junb, Rplp1, Nab2, Rps17, Pink1, Nr2f6, Rps6, Tubb2b,
Plvap, Pcdhga1, Mt1, Mmab, Grb10, Carhsp1, Camkv, Sumo3, Snx17, Gm9843, Chrm4, Rpl13a, Cst3, Itgam, Arrdc3, Id4, Nubp2, Opalin, Ntn1, Ttyh2, Kcna5, Cmtm5, Cnp, Necab2, Rps9,
Sparc, Prxl2b, Ftl1, Sft2d1, Nr4a1, Clic6, Fastkd5, Ogfr, Gm8203, Rps11, Shb, Fzd1, Hbegf, Tac1, Smim1, Gpr149, Hras, Filip1, Rpl3, Lyrm4, Vegfb, Rpl35rt, Mertk, Prr18, Slc25a38,
Rpl10a, Cdc42ep3, Nrsn2, Myh7, Galnt6, Pccb, Tmem255a, Insyn2b, Smarcd3, Gm18180, Tmem54, Egr2, Arrdc4, Tmem158, Rps4x, Pou3f4, Gulp1, Phgdh, Agt, Rps2, Chst2, Gm7984, Hexb, Hepacam, Ccdc107,
Gpsm1, Siglech, Gapdhrt2, Rpl31, Ubb, Lpcat2, Il33, Pdf, Ssbp4, Rpl27, Tnfaip6, Hspa1b, Narf, Rpl7a, Gpank1, Rpl7, Trnp1, Kcne4, Gm15500, Lingo3, Ciart, Mxd1, Capn10, Dusp1, C1qc,
Slc25a25, Tob2, Asic4, Cox7a2l, Klf15, Coq10b, Ano2, Eml2, H2-K1, Mknk2, Adra2c, Crym, Rpl36-ps12, Dbndd2, Dbp, Rnd3, Prima1, Aktip, Rps20, Arl3, Cox6a1, Ap1s1, Rpl13, Sugp1, Fcho1,
Cnst, Apoe, Tm4sf1, Yjefn3, Nedd9, Lpl, Eef1a1, Mrpl55, Oaz1, Prkch, Rps12-ps3, Lix1l, Gdnf, Selenom, Pdlim2, Ndn, Ndufa2, Kif27, Eif4a1, Rex1bd, Ddit4, Fads2, Pcp4l1, Wscd1, Rps15

Down-regulated or lower (250):
1700128F08Rik, 4930512M02Rik, 5530401A14Rik, 9930111J21Rik2, AC132444.6, AC182748.2, Acad9, Acer3, Adam11, Adam19, Adgrv1, Ankrd34c, Ankrd45, Anxa11, Ap1s3, Apex2, Arhgef12, Astn2, Bhlhe22, Bhmt2, Brca2, Cacna1d, Cadps, Caps2, Ccdc171,
Ccnb2-ps, Ccr2, Cd300lg, Cd34, Cd3d, Cdh12, Cdk14, Cers1, Ces2b, Ces2g, Chga, Cnbd2, Cnih3, Col11a1, Col12a1, Cpa6, Cpne9, Cul4a, Cxcr2, Cyb5r4, Cyp2j13, Cyp4x1, Dcdc2c, Cr2, Dhtkd1,
Dusp11, Dynlt1c, Efna5, Efr3a, Enc1, Erich5, Ermap, Esp6, Etv5, Exph5, Ext1, Fam135b, Fgd4, Flrt2, Frmd4a, Garnl3, Glipr1, Glrx2, GM10040, Gm10220, Gm10359, GM10491, Gm10600, Gm10654, Gm10780,
Gm11960, Gm12123, Gm12435, Gm12671, Gm12879, Gm13312, Gm13722, Gm14391, Gm14443, Gm14735, Gm14886, Gm15237, Gm15542, Gm15812, Gm17081, Gm17131, Gm17132, GM17555, Gm18716, Gm20491, Gm21244, Gm2163, Gm21680, GM21897, GM21962,
Gm2639, Gm26866, GM28048, GM28372, Gm3052, Gm3667, Gm37102, Gm37515, Gm37601, Gm42669, Gm42718, Gm42857, Gm42927, Gm43064, Gm43498, Gm43540, Gm43960, Gm44578, Gm44715, Gm44845, Gm44984, Gm45038, Gm45105, Gm5316, Gm5784,
Gm5859, Gm6211, Gm6480, Gm7452, Gm8956, GM9864, Grin2a, Grk1, Grk4, Grm2, Grm8, Gucd1, Hacd1, Hcn1, Hddc3, Hecw1, Herc3, Hexd, Hivep2, Hsd3b2, Ide, Igsf9b, Il17f, Il17ra, Ints10,
Itgb3bp, Kcnh7, Kcnj10, Kcnma1, Kif24, Larp1b, Lrtm1, Ly6m, Macir, Maip1, Map3k9, Mbnl3, Mccc1, Mcmdc2, Mef2c, Mical2, Mmp12, Mpp3, Mrgprc2-ps, Ms4a6d, Msh4, Mybpc1, Nalf1, Nav2, Nlk,
Nopchap1, Nos1ap, Npr3, Npy1r, Nt5dc3, Or2v1, Or51ab3, Osbpl3, Paqr3, Pclo, Pdzrn3, Pign, Pkib, Plcxd2, Pld1, Plxna4, Pot1b, Prdm11, Prkaa2, Prl8a1, Psrc1, Ptpn3, R3hdm2, Rad1, Ralgapa2,
Raph1, Rasd2, Rbm4b, Rdh1, Reg2, RP23-281F13.1, RP24-560O24.2, Rps13-ps1, Rrm1, Ryr2, Scn1a, Sgsm1, Sinhcaf, Six2, Skint8, Slc13a1, Slc38a6, Slc5a5, Slco1a6, Slco6c1, Snhg11, Sorl1, Spaca6, Ssh2, Strbp,
Styk1, Sycp1, Tafa1, Tcap, Tcp11l1, Tdrd5, Tmbim7, Tmem59l, Tmem72, Tnfrsf10b, Lcp1, Trim9, Ttc39b, Ttn, Unc13b, Veph1, Vmn1r58, Wdr31, Wnt2b, Zfp488, Zfp697, Zfp961, Zfp964, Zfp972, Zmat4

Study: GSE150990
